Organism: Homo sapiens
Source: CM4AI KOLF21J CRISPRi Gene Perturbation Atlas, Harmonizome

Up-regulated genes (248):
AQP5, TRIM21, GLYATL2, AHNAK2, OSGIN1, SSUH2, MYO7A, GLB1L, IFNE, NDUFB11, FZD1, ACRBP, CBR4, RBM6, PKD1L1, ADRB2, SOX18, STAB1, UBE2T, ARHGEF37, CIITA, LRRC43, IFT57, LST1, SAG,
NPC1L1, CYTIP, CREB3L1, RAMP3, TMEM116, DAND5, G0S2, ADAMTS9, CIMIP5, PIRT, RALYL, GPR68, PDIA2, SULT6B1, WDR93, MYO7B, CITED1, CDK20, FGF6, HYKK, ZC2HC1B, OC90, EPO, PGM5, PPCDC,
DRD4, EGLN2, NUP155, TFPI, NRROS, LRRC46, APOBEC3H, OR2AG2, S100Z, INCA1, BAHCC1, PRR15L, POTEI, FAM124A, VAV3, SPMIP11, DKK4, SLC7A14, TGFB2, ANG, HAPLN2, CD200R1L, GAS2L2, ABR, BROX,
SYCP3, TREH, PTPRN, MITF, IFIT1B, OPRK1, DDX47, RGL4, KCNF1, NHLRC1, PDYN, MPPE1, HIPK4, HK1, ECM1, KCTD21, YPEL4, COX8C, KLK5, HLX, ASCL3, CCDC178, METTL24, RASAL1, ACTL8,
FIMP1, SLC16A6, SPMAP2L, GCLM, ZNF391, USP12, GML, SOST, ADAP1, LRRC71, LEF1, SLC22A16, GTF3A, SGK2, RPL41, RHOXF2, UBE2U, KCNE1, DNAH10, PARP8, CLEC19A, PCDHGB1, GSE1, NLRP6, LUC7L3,
RPL13, ZNF76, HTR6, NEGR1, TAS2R19, ARL2, TNIP3, TMPRSS11D, C7orf57, DTD1, MSRB2, MOB3C, PAG1, PRRC2C, APBB1IP, P2RY13, CD28, SLC2A7, ELP4, AGT, HAS1, LONRF2, ADAM21, IFFO2, RPL6,
PCDHAC1, CLDN23, MUC16, DUSP29, PPP3R1, AKR1C2, HSPA12A, BRK1, TNFRSF13B, NEU4, CDHR4, SFTPD, ART4, TEKTIP1, TGFB3, FAM167B, CDKN2B, SLC35B3, DEFB134, TRIM72, KCNT1, MUCL3, CD79B, PATL2, CLCNKA,
PIERCE1, EXD1, FLVCR1, SAMD11, EMCN, RTF1, MAOB, RBBP8NL, PRDM6, FBXL22, SLCO2B1, KLHL14, NGFR, CAPN14, ADAM33, STAP1, LIX1, MTNR1B, NUTM2F, GPR33, TPBG, SLC23A3, FRMPD2, ANGPTL7, LUZP2,
EMILIN1, NPIPA6, SEZ6L, CFAP74, SPATA32, ART1, TCTN3, SULT1A4, VN1R2, RPL35A, MISP, THSD1, LMO1, RHAG, CATSPERZ, CHD4, ELFN2, FZD7, SPATA4, S100B, SPACA4, TLCD2, DAW1, IRX1, TAGLN2,
PHYHIP, RASGRP4, KCNRG, CNTF, VWF, PCDH19, MARK1, RPL31, GPD1, GMNC, PITX2, CCNB3, ABCB11, CRX, HLA-DRA, CEP295NL, PROB1, CLDN2, AIRE, MBLAC1, SALL1, FBXO43, FGG

Silenced gene: E4F1
